Set: CPC012 NPC 24H-BRD-K62169556-10.0
Species: Homo sapiens
Database: Enrichr library LINCS L1000 Chem Pert
Set type: genes differentially expressed after treatment with a drug or compound
Resource: https://clue.io/

Up-regulated or higher (49):
- ACTL8 (actin like 8)
- AGO1 (argonaute RISC component 1)
- ASRGL1 (asparaginase and isoaspartyl peptidase 1)
- ATP11B (ATPase phospholipid transporting 11B (putative))
- BCLAF1 (BCL2 associated transcription factor 1)
- C1RL (complement C1r subcomponent like)
- CACNA1I (calcium voltage-gated channel subunit alpha1 I)
- CCKBR (cholecystokinin B receptor)
- CDHR1 (cadherin related family member 1)
- CEP68 (centrosomal protein 68)
- CHRNA4 (cholinergic receptor nicotinic alpha 4 subunit)
- CORO1A (coronin 1A)
- CREB1 (cAMP responsive element binding protein 1)
- CTTN (cortactin)
- DDR2 (discoidin domain receptor tyrosine kinase 2)
- EGFR (epidermal growth factor receptor)
- ELK1 (ETS transcription factor ELK1)
- ERLIN1 (ER lipid raft associated 1)
- FMO2 (flavin containing dimethylaniline monoxygenase 2)
- GAR1 (GAR1 ribonucleoprotein)
- GDPD5 (glycerophosphodiester phosphodiesterase domain containing 5)
- GIT2 (GIT ArfGAP 2)
- GTF2E2 (general transcription factor IIE subunit 2)
- HADHA (hydroxyacyl-CoA dehydrogenase trifunctional multienzyme complex subunit alpha)
- HCG4B (HLA complex group 4B)
- HLA-DOA (major histocompatibility complex, class II, DO alpha)
- IFNGR1 (interferon gamma receptor 1)
- IMPG1 (interphotoreceptor matrix proteoglycan 1)
- LCOR (ligand dependent nuclear receptor corepressor)
- MIA2 (MIA SH3 domain ER export factor 2)
- NPM1 (nucleophosmin 1)
- NUP133 (nucleoporin 133)
- OXA1L (OXA1L mitochondrial inner membrane insertase)
- PIGB (phosphatidylinositol glycan anchor biosynthesis class B)
- PLXDC1 (plexin domain containing 1)
- PMAIP1 (phorbol-12-myristate-13-acetate-induced protein 1)
- PSMA7 (proteasome 20S subunit alpha 7)
- PTK2B (protein tyrosine kinase 2 beta)
- PVR (PVR cell adhesion molecule)
- RBM15B (RNA binding motif protein 15B)
- RFX1 (regulatory factor X1)
- RRP8 (ribosomal RNA processing 8)
- SASH3 (SAM and SH3 domain containing 3)
- SIKE1 (suppressor of IKBKE 1)
- SLC3A2 (solute carrier family 3 member 2)
- SMC1A (structural maintenance of chromosomes 1A)
- SMNDC1 (survival motor neuron domain containing 1)
- SNCA (synuclein alpha)
- SYNGR3 (synaptogyrin 3)

Down-regulated or lower (27):
- AASS (aminoadipate-semialdehyde synthase)
- PIP4K2B (phosphatidylinositol-5-phosphate 4-kinase type 2 beta)
- PEX11A (peroxisomal biogenesis factor 11 alpha)
- ARSD (arylsulfatase D)
- CPNE6 (copine 6)
- FOXO3 (forkhead box O3)
- GOLGB1 (golgin B1)
- H2AC4 (H2A clustered histone 4)
- POU4F3 (POU class 4 homeobox 3)
- ASCC3 (activating signal cointegrator 1 complex subunit 3)
- BECN1 (beclin 1)
- ECEL1 (endothelin converting enzyme like 1)
- ARAP3 (ArfGAP with RhoGAP domain, ankyrin repeat and PH domain 3)
- BCL6 (BCL6 transcription repressor)
- ATP2A3 (ATPase sarcoplasmic/endoplasmic reticulum Ca2+ transporting 3)
- CCL19 (C-C motif chemokine ligand 19)
- IL16 (interleukin 16)
- HEG1 (heart development protein with EGF like domains 1)
- CDK10 (cyclin dependent kinase 10)
- FBXL12 (F-box and leucine rich repeat protein 12)
- ATP6V1D (ATPase H+ transporting V1 subunit D)
- KATNA1 (katanin catalytic subunit A1)
- NTRK2 (neurotrophic receptor tyrosine kinase 2)
- MYO1F (myosin IF)
- PRL (prolactin)
- FBXO5 (F-box protein 5)
- CHMP6 (charged multivesicular body protein 6)
